Sulfamethizole
Homo sapiens, Enrichr library LINCS L1000 Chem Pert Consensus Sigs

Set type: genes differentially expressed after treatment with a drug or compound
Resource: https://maayanlab.cloud/sigcom-lincs/#/Download

Up-regulated or higher (246):
A1CF, ACAA2, ACAT2, ACOT7, ACSM3, ADAMDEC1, AHSG, AKT3, ALB, ALDH1A1, ALDH8A1, ALDOB, ALG6, AMACR, AMD1, ANKMY2, ANKRD46, ANPEP, ANXA4, APOA2, APOB, APOH, APOM, AREG, ARG2,
ARL6IP5, BASP1, BCAM, BEX3, BEX4, BMX, BST2, C5, CALML3, CALU, CASP1, CBR4, CCL19, CCL4, CCL5, CD2, CD69, CD81, CD8A, CDC20, CDC42, CDC45, CDKN1A, CFB, CHEK2,
CLU, COL18A1, COL1A1, COL4A5, COL4A6, COL6A1, COL6A2, COPS4, CPQ, CPS1, CRYL1, CSF2RB, CSRP1, CST7, CTSC, CXCL1, CXCL13, CXCL14, CXCL2, CXCL6, CXCL8, CXCL9, CYFIP2, CYP3A4, CYP3A7,
CYTIP, DCT, DDHD2, DEFA5, DEFA6, DEFB1, DEGS1, DHRS1, DMBT1, DNAJB1, DNASE1L3, DUT, EAPP, ECHDC2, ECHDC3, EDNRB, EIF1AY, ENPP4, EPHB2, ERLIN2, FABP1, FADD, FBXL5, FGF9, FGFR3,
FXYD2, GALC, GALNT11, GBA3, GBP1, GJB1, GLDC, GMPR, GNPTAB, GOLGA8H, GREM1, GZMB, GZMK, HBD, HGSNAT, HLX, HMGN3, HSPA1A, IARS2, IFI16, IL6R, INA, INPP5F, ITGB7, JAG1,
JCHAIN, JUND, KCNA5, KLK3, KLRB1, KLRK1, KRT14, KRT6A, LEPROTL1, LGR5, LUM, LXN, MAF, MAL, MAN1A2, MAP7, MBNL1, MCAM, METTL9, MICAL2, MICB, MITF, MPP1, MPZL1, MSL1,
MYBL1, MYCL, NDN, NELL1, NELL2, NEO1, NKG7, NNMT, NNT, NTS, OLFM4, OSTM1, PALM, PARK7, PBLD, PCK1, PCP4, PDE4D, PDZK1, PF4, PIK3CD, PLA1A, PLOD2, PLSCR4, PMEL,
POLB, PPBP, PPFIA1, PRKACB, PRKCB, PRKCQ, PSMA2, PSMD10, PTGER2, PTGER4, PTTG1, QDPR, QPCT, RAB27A, RAB38, RAP1B, RCAN2, REG1A, REG1B, REG3A, RGS2, RRM2, RRP8, S100A7, S100A8,
SERPINI1, SGK1, SLAMF7, SLC27A2, SLC37A4, SLC3A1, SLC9A6, SLCO4C1, SMYD3, SNCA, SNRK, SNX4, SOCS1, SPP1, SPRR1B, SPRR2B, SRGN, STMN1, STXBP1, SUPV3L1, TATDN2, TBPL1, TBXA2R, TENT5C, TERF2IP,
TFPI, THAP12, TMEM176A, TMEM176B, TMEM35A, TNC, TNFAIP8, TNFSF10, TRAPPC3, TSC22D2, TSPYL5, TTR, TYR, UBB, UGT2A3, UROD, VDAC3, XBP1, XCL1, YTHDF3, ZMYM2

Down-regulated or lower (241):
ABHD11, ABHD2, ABLIM1, ACTA1, ACTN2, AGPAT5, AGR2, AKR1B10, AKR1C1, AKR1C2, AKR1C3, ALDH3B2, ALOX15B, ALOX5, ALOX5AP, AMDHD2, ANK2, ANOS1, AP1S1, APOD, AQP4, ARHGAP32, ARHGEF6, ASAP3, ASNS,
ASPH, ATF4, ATP2A1, AUTS2, BAALC, BAD, BAG1, BBOF1, BCAT1, BHLHE41, BID, CACNA1D, CANX, CASP2, CD163, CD55, CDK7, CHI3L1, CHI3L2, CHPT1, CNN3, COL9A3, COMP, COQ8A, CRABP2,
CST6, CSTA, CTSH, CYP4B1, DHRS2, DLD, DLG5, DMAC2L, DNAJC10, DNAJC2, DOCK4, E2F5, EFNA1, EGR1, EIF2S2, EIF5, EMP2, F3, FABP7, FBN2, FHL2, FJX1, FNTB, FXYD3, GABRP,
GAP43, GLUL, GNB2, GNG5, GPRC5A, GSTT1, HDGFL3, HLA-DQA1, HMOX1, HOPX, HUWE1, ID3, IFI44L, IFRD2, IGFBP5, IKZF1, IMP4, INAVA, INHBB, INPP4B, IRAK1, IRX5, ISG15, ISG20, ISLR,
ITGA6, ITGB4, JAM2, JPT1, KLF5, KLHL41, KRT19, KRT23, KRT7, KYNU, LAMA2, LAPTM5, LIMCH1, LMO3, LONP1, LRP4, MARCKSL1, MB, MCL1, MECOM, MEIS1, MGLL, MGP, MSLN, MTUS1,
MUC1, MUC16, MYBPC1, MYC, MYL1, MYL2, MYO5C, MYOF, NAMPT, NBPF10, NEBL, NLGN4X, NOS3, NOTCH2NLA, NOTCH3, NPIPB3, NQO1, NR2F6, NUP85, NUPR1, OAS1, OGN, OLFML2B, OXA1L, OXTR,
PARP2, PDZD2, PEG10, PELI1, PHKA1, PIEZO2, PILRB, PIP, PLAAT3, PLCE1, PLPP2, PNMA2, POLR2J, POLR2J2, PPP1R14B, PPP2R5E, PRMT5, PRRX1, PRSS8, QKI, RAB25, RAB31, RAB5IF, REXO2, RFC2,
RFTN1, RGCC, RGS10, RHOBTB3, RNASET2, RPL10, RRP12, RUBCNL, RUNX1, S100P, SAMD4A, SCD, SCEL, SCGB1A1, SCNN1A, SCRG1, SEMA3C, SERPINA3, SERPINA5, SFRP4, SGCE, SH3GLB2, SHMT2, SLC1A3, SLC35F2,
SLN, SLPI, SNX7, SRPX2, ST6GALNAC5, STAR, SYBU, TACC2, TACSTD2, TAF9B, TAGLN2, TENT5A, TESC, TFPI2, TGFBI, THBS4, TIMM9, TNIK, TNNC1, TNNC2, TNNI1, TNNI2, TNNT1, TOMM34, TPD52,
TRAM1, TRIM9, TSPAN1, TTN, TTYH1, TWIST1, TXNL4A, UBAP2, UBE2H, UFM1, USP6NL, VEGFA, VSIG4, WWC1, YBX3, ZMYND8
